Gene set: CPC006 HCT116 6H-su11652-10.0
Species: Homo sapiens
Database: Enrichr library LINCS L1000 Chem Pert
Set type: genes differentially expressed after treatment with a drug or compound
Resource: https://clue.io/

Up-regulated or higher (82):
- SERPINA6 (serpin family A member 6)
- COCH (cochlin)
- EPS15 (epidermal growth factor receptor pathway substrate 15)
- TAF1A (TATA-box binding protein associated factor, RNA polymerase I subunit A)
- ZWINT (ZW10 interacting kinetochore protein)
- ZC3H7B (zinc finger CCCH-type containing 7B)
- APMAP (adipocyte plasma membrane associated protein)
- PIGF (phosphatidylinositol glycan anchor biosynthesis class F)
- PUS7L (pseudouridine synthase 7 like)
- RTN3 (reticulon 3)
- IFNW1 (interferon omega 1)
- GGA2 (golgi associated, gamma adaptin ear containing, ARF binding protein 2)
- PRKCI (protein kinase C iota)
- MEIS3P1 (Meis homeobox 3 pseudogene 1)
- PID1 (phosphotyrosine interaction domain containing 1)
- TDRD3 (tudor domain containing 3)
- KCNMA1 (potassium calcium-activated channel subfamily M alpha 1)
- GNL3L (G protein nucleolar 3 like)
- CCND2 (cyclin D2)
- SHTN1 (shootin 1)
- ACKR4 (atypical chemokine receptor 4)
- PLA2G2E (phospholipase A2 group IIE)
- BICD1 (BICD cargo adaptor 1)
- CETN1 (centrin 1)
- ADAMTS8 (ADAM metallopeptidase with thrombospondin type 1 motif 8)
- P2RY2 (purinergic receptor P2Y2)
- EI24 (EI24 autophagy associated transmembrane protein)
- LOC100170939
- GLRX (glutaredoxin)
- ZXDC (ZXD family zinc finger C)
- MTCL1 (microtubule crosslinking factor 1)
- CEP104 (centrosomal protein 104)
- ETF1 (eukaryotic translation termination factor 1)
- RBCK1 (RANBP2-type and C3HC4-type zinc finger containing 1)
- HAVCR1 (hepatitis A virus cellular receptor 1)
- NCR3 (natural cytotoxicity triggering receptor 3)
- ARID5B (AT-rich interaction domain 5B)
- ATXN1 (ataxin 1)
- LAS1L (LAS1 like ribosome biogenesis factor)
- BAZ2A (bromodomain adjacent to zinc finger domain 2A)
- ATOSB (atos homolog B)
- MAP2K2 (mitogen-activated protein kinase kinase 2)
- DOCK9 (dedicator of cytokinesis 9)
- ODR4 (odr-4 GPCR localization factor homolog)
- TGFB1 (transforming growth factor beta 1)
- DPYSL4 (dihydropyrimidinase like 4)
- DTNA (dystrobrevin alpha)
- GM2A (ganglioside GM2 activator)
- RAD50 (RAD50 double strand break repair protein)
- MTMR7 (myotubularin related protein 7)
- HTR3A (5-hydroxytryptamine receptor 3A)
- NBR1 (NBR1 autophagy cargo receptor)
- IDH3A (isocitrate dehydrogenase (NAD(+)) 3 catalytic subunit alpha)
- TM4SF1 (transmembrane 4 L six family member 1)
- COLQ (collagen like tail subunit of asymmetric acetylcholinesterase)
- IPPK (inositol-pentakisphosphate 2-kinase)
- EHD2 (EH domain containing 2)
- GTF2H2B (general transcription factor IIH subunit 2B (pseudogene))
- P2RY14 (purinergic receptor P2Y14)
- NPRL3 (NPR3 like, GATOR1 complex subunit)
- ZNF329 (zinc finger protein 329)
- PPID (peptidylprolyl isomerase D)
- KRT31 (keratin 31)
- CD44 (CD44 molecule (IN blood group))
- OGFRL1 (opioid growth factor receptor like 1)
- PPIA (peptidylprolyl isomerase A)
- FZD2 (frizzled class receptor 2)
- MT1G (metallothionein 1G)
- QKI (QKI, KH domain containing RNA binding)
- ZWILCH (zwilch kinetochore protein)
- TPI1 (triosephosphate isomerase 1)
- ETV2 (ETS variant transcription factor 2)
- CLCNKB (chloride voltage-gated channel Kb)
- LMO4 (LIM domain only 4)
- ITPR1 (inositol 1,4,5-trisphosphate receptor type 1)
- TMPRSS3 (transmembrane serine protease 3)
- KRT84 (keratin 84)
- PPFIBP2 (PPFIB scaffold protein 2)
- NOTCH1 (notch receptor 1)
- FGA (fibrinogen alpha chain)
- P4HA2 (prolyl 4-hydroxylase subunit alpha 2)
- POU3F2 (POU class 3 homeobox 2)

Down-regulated or lower (57):
BCAT2, TRIB1, NGRN, CARMIL1, MRPS2, ZNF586, ABRAXAS2, RFX5, GNPDA1, ESS2, HLA-DMA, ARHGAP25, C10orf95, CORO1A, TNFRSF21, AMIGO2, CA4, ATXN7L1, LINC01565, HDAC6, FERMT2, CHPF2, AP3S2, BTC, SOX11,
SMNDC1, KIF14, ACTN2, FAM149B1, FXYD5, ARPC2, SUPT20H, DPY19L2P2, CD47, EED, MISP, KNOP1, EML3, CHIC2, ACTL7A, CCR9, ARF4, DICER1, APEH, EPHB1, RNH1, HS3ST1, CDK7, DNPH1, ARL3,
SH3BP5, CENPC, HCN2, FKBP4, ATP6V1D, MTHFD2, INPP1
